# CPC018 NPC 24H-cccp-10.0

Organism: Homo sapiens
Source: Enrichr library LINCS L1000 Chem Pert
Set type: genes differentially expressed after treatment with a drug or compound
Resource: https://clue.io/

Up-regulated or higher (82):
ADAM10, ADH5, ANP32A, ANP32E, ARID5A, ASAH1, ASGR1, ASRGL1, ATP6V0E1, AURKA, BCLAF1, BCR, C5, CAPG, CCL25, CD40, CD55, CDHR1, CEP131, CHRNA4, CLEC16A, COG2, COL4A6, COL8A2, COQ8A,
CPA4, CREB1, CROCC, CTF1, CTRB2, CYP2J2, CYP2W1, DAPK1, DPF2, ECD, ENDOU, ENTREP3, ERLIN1, FAS, FCAR, FOXRED2, FTSJ1, GNAT1, GNL3L, GRID2, GRIK1, GUF1, GYS1, IDS, ITGBL1,
KLF3-AS1, MAIP1, MBNL1, MLNR, MVB12B, OTOF, PMAIP1, PPARG, PPFIBP2, PTK2B, QTGAL, RBM15B, RBMS1, RFX1, RRP8, SLC27A3, SLC5A6, SMC1A, SMNDC1, SNCA, STXBP2, SUPV3L1, SYNGR3, TBC1D1, THAP11,
TMEM258, TNFRSF11B, TUBB6, UBE2C, UTP25, ZNF821, ZNF83

Down-regulated or lower (60):
GPD2, AKR7A2, ERLIN1, DBP, CLEC4A, COMT, AHCYL2, ASGR2, ECPAS, DRG1, PRDM4, CDC14B, GM2A, ABCD1, MAP2K2, BMAL1, INPP5D, ARTN, CD164, PLSCR1, EGFR, CCDC40, BBLN, DUSP3, SMIM2,
RETREG2, NOX4, BLCAP, BHLHE40, IPO7, KPNA6, CALU, FKBP14, NENF, IFT81, C6orf62, NALF2, FLAD1, CAPRIN1, CIAO3, CCR1, ADIPOR2, FUBP1, HNRNPL, NR4A2, OPLAH, CDC42BPA, CEBPD, CASP3, TGFBR2,
CAMK2B, ALDH4A1, CDC25A, TIMM17B, TMEM267, CD163, KIAA0319L, BECN1, PRR34, NOX5
